Analysis Sin3A Functions Hek293T GSE123861 2
Homo sapiens, Enrichr library RNAseq Automatic GEO Signatures Human

Study: GSE123861
Set type: genes differentially expressed between conditions of a GEO RNA-seq study

Up-regulated or higher (250):
CBX1, PGM2L1, PPIP5K2, JAZF1, WASHC2A, PYURF, MYCBP, TP53INP1, MTF1, BTG2, LACTB, CEP57, CDK7, GNS, NMT2, TTK, NAAA, WBP1L, AEN, PRDX1, HAUS8, INPP5F, LMLN, DAZAP2, JPT1,
SPATA2L, CORO1C, TAX1BP1, DNAI3, ITIH5, TUSC2, GRN, ARPC1B, NADSYN1, SCYL2, FXR1, MYLIP, RBBP9, MPRIP, CDKN1B, WWP2, STX4, LRRC3, PPARA, RP11-467H10.1, BBS7, AGRN, SLC4A11, FDXR, GINM1,
EPOR, FBXO33, CD151, MOSPD3, NIPSNAP3A, ISY1-RAB43, TOLLIP, PITPNM1, TMF1, XPR1, GDF11, ACBD5, ABHD11, CFAP119, SIRT7, DDAH2, SPEF1, MAK, EFCAB14, DNAJC21, RPS6KA5, INO80B, ESRRA, AGGF1P2, CIB1,
RP2, ST13, EFHD2, WDR19, ARL13B, ZNF385A, LRRC1, GCC2, UBL3, EIF5A2, MLYCD, GLMP, GOLGA4, CCP110, CCDC191, CCDC28B, TANGO2, CDC37L1, SBNO1, TPMT, TRAK2, VPS26A, SERTAD3, UBE2Q2, DENND1C,
SRPRA, PRUNE1, NSMF, MIA3, LONRF1, GNAI2, IGSF8, LIMK1, DCAF6, ATP6V0E1, HECTD3, WDR47, IFT81, PHLDA3, RRAGD, G6PD, FAM174A, TOP1MT, ACADSB, TARS3, HMG20B, MTFR2, GTF2IP4, CTNS, GLTP,
GATA2, TPRG1L, RAB5B, SMIM10L2B, MOK, TPM3, ZMAT3, G3BP2, VKORC1L1, PIP4K2C, MOB1A, WASHC2C, SPSB2, HOXA7, CYBC1, ITGA6, RPGR, VAMP3, SIDT2, AGFG2, SH3BGRL3, BBS1, TMEM102, SPATA2, GBA1,
CTSA, TRIM62, DCPH1, CNN2, PCYT2, ATOSB, ENPP5, MKNK2, ISYNA1, KIF1C, NAGPA, RPS27L, AP2A1, PNPLA2, NPTN, IQCE, CCNE1, MTHFR, YBX3, VASP, BOLA2, SCN4A, NR6A1, KIDINS220, PNMA1,
DAAM1, SESN3, TRADD, RETREG2, GLB1L2, PHLDB3, SPRYD3, PTTG1IP, OSTM1, GET3, SUCLA2, STAT3, PRKCD, CELF2, APPL1, RAB4B, TNFRSF19, RPL17-C18orf32, PSME1, RMC1, VAT1, CALCOCO1, COMMD6, BAX, RHPN2,
TOM1, RAB1A, EML4, PIM2, RNF4, WDR1, INPP5K, RAPGEF2, AIDA, ACD, TPM4, CYRIB, HDAC1, TRIP10, PBXIP1, KANK2, MAN2B1, PLPBP, ATP6V1D, TMEM52, UBXN11, INTS14, ADSS2, SLC25A44, OPTN,
KLHL36, LYST, SH3BP5, REV3L, MCOLN1, PMM1, ARID4A, TBC1D10A, PIERCE1, ULK4, TIGAR, BRD3OS, ATP6V0D1, LMBR1L, BLOC1S3, PCYOX1, ROCK1, CASP3, YPEL3, CD46, DRAP1, GFPT2, MASTL, CDKN1A, SLC35A2

Down-regulated or lower (250):
C22orf39, LRRC4B, TGOLN2, TMEM268, RNF146, IDH1, THEM4, TARBP1, IRAK1, ADAMTS1, DGCR5, PRR3, SPTBN2, ZC3H7B, LAMC3, CBX5, EMILIN3, TMEM41A, SLC16A9, PPM1F, LIMA1, RP11-111K18.1, SRRM3, INTS5, LBH,
FBXW4, SBDS, LRRN2, TERT, VPS4A, SHISAL1, APLP1, PPP2R3C, RIMS4, PDLIM2, ZNF618, TMEM121B, COPA, HSPA1B, NACAD, TMT1B, TMED10, MID1, RNF167, VPS52, CUX2, JPH3, OLFM2, RNF135, SMC1A,
RBBP4, ACSL6, CAMK2N2, ADRA2C, MCUR1, MEPCE, PALD1, GCH1, PTBP3, DBT, DISP2, PRAME, GRIP2, UNC5A, PPP2R1A, FNDC10, ATP1A3, NFE2L1, GNAO1, LMTK1, CARMIL3, ZCCHC12, GABRB3, SCN8A, SHISA2,
SYP, GAL, TRIM47, NPTXR, SAPCD2, CARMIL2, YWHAG, BTBD3, DNAJC9, RB1, SRD5A3, STUM, SRSF8, EHHADH, CHCHD4, RSAD1, FLT4, FZD7, WNT5B, MARVELD1, RAB7A, MGAT5B, CNDP2, RASL10B, CDKAL1,
HTRA1, CNTFR, PABPN1, TIMP3, TMEM54, MATK, CDK18, TSC22D3, COLGALT2, NOS2, KIAA0408, DTD2, NIPAL2, PGBD5, UBE2E3, PRMT2, ELAC2, DLGAP3, SGCB, SLC35G2, TUBB2B, SUMO3, ABCA3, UXS1, NRXN2,
PMAIP1, TMEM143, SLC18B1, ANAPC15, MRAP2, ADCYAP1R1, MSRB3, VSTM4, SIN3A, COPZ1, ZNF503, STMN3, SCAMP5, SLC6A17, PLEKHG4, ERFE, TIAM1, DARS2, CKMT1A, SLC47A1, TSPAN7, MANEAL, INA, RP11-343C2.11, CKAP4,
MAPK8IP2, DMTN, RAVER2, CDH23, FADS2, UBE2D4, EPHA8, SLC2A11, SF3B3, BCL6B, PTP4A3, MYRF, GNPTAB, TK2, GDAP1, BTNL9, KCTD19, HSD11B2, CDH1, ZNF853, MIR9-1HG, PMP22, GPR27, PRKCQ, TMEM129,
MGAT3, POMK, CPLX1, KCNC1, LGR5, FBXO41, CRACR2A, GNG4, PDZRN3, ADCY1, SDC1, KCTD20, PRKAR2A, CLSTN1, LANCL2, PTGR3, KCNG1, FBXL16, LAMA1, GPRIN1, SLC22A5, CPEB1, UBE2D2, LAYN, B4GALNT1,
ARNT2, ALDH1A3, HMOX1, AP3B2, B3GALT6, MST1, SCARA3, H6PD, ABHD6, SLC68A1, GIPC3, FOXN4, ASB13, PATZ1, MBD3, DEPP1, DCAKD, EPDR1, GABBR2, CNRIP1, SLC13A4, CHGA, MME, SH2D2A, CKMT1B,
CHST14, INSM1, CAMKV, MCAM, CHST3, NRIP3, SPON1, GATAD2A, CAPZA2, DCHS1, IPO8, BNC1, CMTM3, RAB39A, NEFM, LGALS3BP, SLIT2, NFASC, FNDC1, ZNF580, AMOT, TMEM145, COL4A1, FLOT2, H4C15
